Organism: Homo sapiens
Source: Enrichr library LINCS L1000 Chem Pert
Set type: genes differentially expressed after treatment with a drug or compound
Resource: https://clue.io/

Up-regulated or higher (40):
CHAC1, PGAM1, TBC1D1, BICD2, SLC1A4, NR0B2, ITGA2B, ARID4B, BAZ2A, RREB1, REEP4, OR10J1, ATP1B1, KARS1, NPEPL1, AMACR, ZNF10, FAM234B, CDH3, FCGBP, MAPKBP1, PAH, RBKS, BAG4, CERK,
GFUS, CYP1A2, PKLR, RPA1, IL16, TGM1, HAVCR1, RPS6KB1, DTNA, CAD, IMPDH1, MYO1F, UBR7, SOX11, PTMA

Down-regulated or lower (56):
ADA, ADAMTS9, ADAP2, AGAP2, APC2, ARPP19, ATF4, ATP2A3, AURKA, B4GALT7, B9D2, BAHD1, BATF, BHMT, BORA, CASP1, CBFA2T2, CCNF, CD164, CD7, CDV3, CHPF2, CLDN7, COL8A1, CYSLTR2,
DDX23, DFFB, DHRS2, DNAJC6, DPYD, DSG2, EFCAB11, EHMT1, EIF1AX, EPAS1, GAPDH, GEMIN4, GGA2, GINS3, GPX1, HHEX, HLF, IL22RA1, INSL6, KAZALD1, KLF3-AS1, PTGDR, PTGES, PTPRJ, PVRIG,
TCF12, TIPARP, XK, ZNF287, ZNF821, ZNF862

Gene set: CPC001 HA1E 24H-ici-89406-10.0
